UBE2D2
Homo sapiens, Harmonizome dataset CM4AI KOLF21J CRISPRi Gene Perturbation Atlas

ubiquitin-conjugating enzyme E2D 2. Regulated degradation of misfolded, damaged or short-lived proteins in eukaryotes occurs via the ubiquitin (Ub)-proteasome system (UPS). An integral part of the UPS system is the ubiquitination of target proteins and covalent linkage of Ub-containing proteins to form polymeric chains, marking them as targets for 26S proteasome-mediated degradation. Ubiquitination of proteins is mediated by a cascade of enzymes which includes E1 (ubiquitin activating), E2 (ubiquitin conjugating), and E3 (ubiquitin ligases) enzymes. This gene encodes a member of the E2 enzyme family. Substrates of this enzyme include the tumor suppressor protein p53 and peroxisomal biogenesis factor 5 (PEX5). Alternative splicing results in multiple transcript variants of this gene. [provided by RefSeq, May 2013] (NCBI Entrez Gene Database, 7322)

Set type: gene perturbation
Association: gene-gene perturbation associations by differential expression of gene A following perturbation of gene B
Measurement: gene expression by RNA-seq

Increased expression (244):
RAMP1 TEX12 COMP OOSP1 IL1R1 WFDC6 FGF8 ITK GAL3ST2 ALOX15 SLC46A2 LPAR5 TNNI1 ANKRD34A RAPSN RHOV RHOJ BOLA2 AANAT CIMIP4 CSDC2 TSPAN16 EFCAB12 SPMAP1 ART1
PEBP1 GLYAT IHO1 PEAR1 TSGA13 CFAP276 BTC EPPIN SPINK6 G6PC1 CDH5 MS4A4A SLC26A4 PLPP4 SERPINA11 MAJIN IGFL4 GNLY C8orf48 PDE7B TAS2R19 ACOT12 UBE2NL LOC105378220 LVRN
SLC22A7 OR5V1 SPAG8 BHMT2 OR51B2 FAM90A1 SPMIP8 ASB17 CCL3L3 REN EPCIP CACNG1 NEUROG3 COXFA4L2 NCBP2L ALDOB ATP4B ARL14EPL GATA2 POU2F3 ASIC3 COX8C TAS1R1 OR2D2 VSIR
LY6K DEFB108B SPI1 DNAAF1 FRG2C PKD2L1 OR6F1 BDKRB2 SRPK3 CFAP65 PTH ALPG EDAR SMIM40 TEX101 SNX20 CCDC17 PTPRH SYCP2 MEP1A CCR6 IDO2 VCX3B PGA3 SAA1
GSC TBX5 ADGRG1 S1PR5 OR2AT4 ACR PDC EHF CEBPA MR1 OR14J1 CLIC3 ZSCAN4 IGLL1 PRH2 PLCD4 MBOAT4 CMTM1 DCT PRSS54 TBC1D28 SERPINB7 GH2 DQX1 PRSS37
OR5H14 LRRC15 P2RX2 ANKRD53 NKX6-3 ZCCHC12 RGCC PPP1R14D TEKT2 DMRT1 CCL19 TREH NPFFR1 F2RL3 HAVCR1 VAV1 FAM163A FGF10 CYP2C19 LAMB4 DBH APOA5 TGM7 TMEM215 ADAM20
HEPACAM CNGB1 GGN VWA7 PTCRA TMEM184A REG1A KCNA5 CLCA1 FGF9 CEACAM21 OR14A16 GPR17 CPN2 LAMB3 RPS2 TTC29 P2RX7 NPIPA7 P4HTM NOP2 SYCE1L REC114 LIF KLRG1
HNRNPA3 GPR19 AGTRAP PEPD EIF3C LIMD1 PLA2G15 GLRA1 HCFC1R1 UQCRB SLC7A8 MSI1 METTL25 COQ10A KNL1 FAM8A1 RPS9 RFC1 CRIP3 SLC41A3 MGAT4B GASK1A SAMD15 IRF4 ACER1
ICAM2 ZCCHC8 UCHL3 VPS29 LTV1 GPX4 EMC9 TEPSIN RPS16 CACNA1G SIAH3 C20orf204 UGT3A2 ZNF367 SECISBP2 LMO1 OR2A42 CYP2J2 ZKSCAN5 BEX1 TARS2 RPLP2 MAP2K2 ENTREP2 ACAD8
CIMAP3 POP4 TMEM64 CRABP2 QDPR SWSAP1 IQCC RNF122 USP21 DAB2IP LAMTOR4 SERPINH1 ZNF585B VAMP8 PSMB4 STRN4 YTHDF2 RNF207 TDP2

Decreased expression (119):
IFT70B, ADRA1D, OVGP1, DNAAF19, SULT1A3, AK8, HSD11B1, SMIM38, SLA, GPNMB, WDR41, UBE2D2, SLC25A17, RAI14, ABHD1, GJA9, CXCR5, CARD18, EPN3, ASCL2, COLEC10, GABRB1, ZNF804A, SFTPD, TPPP,
C17orf107, NKX3-1, ADAP1, TEX46, PIRT, LGSN, ZPBP, KLK6, PRRT4, H3C14, FKRP, PCDHA3, OAS3, PCDHGA7, LIX1, PCDH12, PPP1R14C, TMEM41B, IGFBP5, WRNIP1, PROK2, CD79B, SEMA6D, GGT7, ZNF823,
ZNF654, BTBD3, TIGD7, ESYT3, FUT8, ZFP1, ADAMTS16, EXD1, NR4A2, STIM1, FRMD3, NEK8, IL6ST-DT, TMED6, NOTCH2NLC, LPIN2, RSKR, MSRB3, DPY19L3, TMEM126A, LMOD1, SLC1A5, LEPROT, SLC24A4, INHBE,
WDR19, PIDD1, SRSF6, VSTM2A, GXYLT1, PRH1, CELF4, COL25A1, C8orf33, TSPAN3, ZNF561, ZNF892, CEP350, RPL7L1, ADGRE5, HS6ST3, ADAMTS17, SPIN1, RABIF, MAPK10, ADGRL1, GOLM1, EQTN, AKAP3, ZNF844,
SYNPO2L, ARF4, TMEM190, CALCB, SUPT3H, PDE9A, SRCAP, ZNF7, POLR2M, NEFM, CRB2, ITPRID2, USP6, ARNT, ZNF783, PTS, IL4R, AHCYL2, MAPK1IP1L
